Set: CRCGN017_MCF10A.TP53.M_24H:L13
Species: Homo sapiens
Database: Harmonizome dataset Carcinogenome Chemical Perturbation Carcinogenicity Signatures
Description: 2-nitropropane 98.8 um perturbation at 24 h in MCF10A.TP53.M (Carcinogenome)
Set type: small molecule perturbation
Association: gene-small molecule perturbation associations by differential expression of gene following small molecule perturbation
Measurement: gene expression by L1000 assay

Increased expression (35):
PPARG, KLHL21, HBA1, ZNF134, ZNF586, TOMM34, ZNF211, ZNF551, ZNF419, ZNF304, ZNF587, ZNF761, GRB10, ZNF587B, MINDY1, EVL, BLMH, PNRC2, CTSZ, CSGALNACT1, ZNF84, UBXN8, ZNF443, TRIM28, VPS28,
VAPB, MSL2, SAE1, GNG12, PPP2R2A, CHMP2A, DHX29, UBE2M, BMAL2, PITX1

Decreased expression (61):
HMG20B, COG2, COG7, GDF15, TCTA, ADH5, BASP1, TRAPPC3, SUPV3L1, MRPS15, PRUNE2, SMARCAL1, IER5, UBFD1, SEC24B, MTMR14, KATNIP, MRNIP, EEF2KMT, NGRN, SUGCT, PIP5K1C, BPHL, CIB1, CNN1,
CELSR3, TENT4A, AGO1, HIRIP3, IL10RB, CBY1, NAGA, ABHD11, NPIPA6, BLOC1S1, PPP4C, HEATR6, LOC124900388, PRCC, DRC3, METTL22, MLF2, RABGGTA, HSD17B6, UFD1, GAK, VPS45, XPNPEP3, APOC1, CROT,
FLCN, TULP3, PPP2R2D, TIPRL, METTL25B, ATG4B, RNF125, MTX1, MSMB, COX7A2L, ACOT13
